Compound: clobetasol
Species: Homo sapiens
Database: DSigDB
Evidence: expression signature from Connectivity Map microarrays

Down in MCF7 cells (23):
- CDV3 (CDV3 homolog)
- CFDP1 (chromatin remodeling protein CFDP1)
- FCF1 (FCF1 rRNA-processing protein)
- FUS (FUS DNA/RNA binding protein)
- GINS4 (GINS complex subunit 4)
- GNL3L (G protein nucleolar 3 like)
- GUSBP3 (GUSB pseudogene 3)
- GUSBP9 (GUSB pseudogene 9)
- LOC100653061
- LOC613037
- MCL1 (MCL1 apoptosis regulator, BCL2 family member)
- NPIPB11 (nuclear pore complex interacting protein family member B11)
- NPIPB3 (nuclear pore complex interacting protein family member B3)
- NPIPB4 (nuclear pore complex interacting protein family member B4)
- NPIPB5 (nuclear pore complex interacting protein family member B5)
- RNFT1 (ring finger protein, transmembrane 1)
- RRN3 (RNA polymerase I transcription factor RRN3)
- RRN3P1 (RRN3 pseudogene 1)
- RRN3P2 (RRN3 pseudogene 2)
- TBC1D3P1-DHX40P1 (TBC1D3P1-DHX40P1 readthrough, transcribed pseudogene)
- TRMT2B (tRNA methyltransferase 2B)
- XRCC2 (X-ray repair cross complementing 2)
- ZNF652 (zinc finger protein 652)

Up in MCF7 cells (2):
- ABCG1 (ATP binding cassette subfamily G member 1)
- SLC35E2A (solute carrier family 35 member E2A (pseudogene))

Down in PC3 cells (3):
CXCL8, FZD8, IL1B

Up in PC3 cells (16):
ABCA1, DUSP1, EFNB2, IL6R, JADE2, LINC00273, MT1H, MT1HL1, MT1P3, MT1X, NAV2, NNMT, PDE9A, PLAT, SCNN1A, ZNF652
